BRD-K33462580
Homo sapiens, Harmonizome dataset LINCS L1000 CMAP Chemical Perturbation Consensus Signatures

Set type: small molecule perturbation
Association: gene-small molecule associations by differential expression of gene following small molecule perturbation
Measurement: gene expression by L1000 assay

Increased expression (11):
- SLC39A2 (solute carrier family 39 member 2)
- C9orf78 (chromosome 9 open reading frame 78)
- ITGB6 (integrin subunit beta 6)
- ANK1 (ankyrin 1)
- PSME2 (proteasome activator subunit 2)
- RPL39 (ribosomal protein L39)
- TOR1B (torsin family 1 member B)
- TRAFD1 (TRAF-type zinc finger domain containing 1)
- EIF3D (eukaryotic translation initiation factor 3 subunit D)
- MINDY1 (MINDY lysine 48 deubiquitinase 1)
- PDHB (pyruvate dehydrogenase E1 subunit beta)

Decreased expression (13):
- ALDOA (aldolase, fructose-bisphosphate A)
- EPHA3 (EPH receptor A3)
- TOPBP1 (DNA topoisomerase II binding protein 1)
- GIPC2 (GIPC PDZ domain containing family member 2)
- LYN (LYN proto-oncogene, Src family tyrosine kinase)
- LRP2 (LDL receptor related protein 2)
- FZD5 (frizzled class receptor 5)
- CDHR2 (cadherin related family member 2)
- ARHGAP26 (Rho GTPase activating protein 26)
- CSN2 (casein beta)
- APOBEC1 (apolipoprotein B mRNA editing enzyme catalytic subunit 1)
- ARPP21 (cAMP regulated phosphoprotein 21)
- DIO1 (iodothyronine deiodinase 1)
